Organism: Homo sapiens
Source: Enrichr library HDSigDB Human 2021
Set type: gene signatures collected for Huntington's disease research
Resource: https://www.hdinhd.org/

Genes (37):
- ACO2 (aconitase 2)
- ARHGAP23 (Rho GTPase activating protein 23)
- ARHGAP5 (Rho GTPase activating protein 5)
- ATP1A1 (ATPase Na+/K+ transporting subunit alpha 1)
- CKB (creatine kinase B)
- CKM (creatine kinase, M-type)
- DDX23 (DEAD-box helicase 23)
- DDX5 (DEAD-box helicase 5)
- DIP2A (DIP2 acetate--CoA ligase A)
- DNAJA1 (DnaJ heat shock protein family (Hsp40) member A1)
- DYNC1I2 (dynein cytoplasmic 1 intermediate chain 2)
- ENDOD1 (endonuclease domain containing 1)
- H2AZ1 (H2A.Z variant histone 1)
- H2AZ2 (H2A.Z variant histone 2)
- HEPACAM (hepatic and glial cell adhesion molecule)
- HSPA8 (heat shock protein family A (Hsp70) member 8)
- IQSEC1 (IQ motif and Sec7 domain ArfGEF 1)
- KIF17 (kinesin family member 17)
- KIF3A (kinesin family member 3A)
- KIF4A (kinesin family member 4A)
- KIF4B (kinesin family member 4B)
- MAP1A (microtubule associated protein 1A)
- MYO18A (myosin XVIIIA)
- NDRG2 (NDRG family member 2)
- NOP58 (NOP58 ribonucleoprotein)
- PDAP1 (PDGFA associated protein 1)
- PDS5A (PDS5 cohesin associated factor A)
- PNMA8B (PNMA family member 8B)
- RABL6 (RAB, member RAS oncogene family like 6)
- SLC4A4 (solute carrier family 4 member 4)
- SPRED1 (sprouty related EVH1 domain containing 1)
- SRSF7 (serine and arginine rich splicing factor 7)
- TRA2A (transformer 2 alpha homolog)
- TUBA4A (tubulin alpha 4a)
- TUBB (tubulin beta class I)
- UNC13A (unc-13 homolog A)
- UNC13B (unc-13 homolog B)

Gene set: Insoluble Proteins Decreased In Hippocampus Of 5 Wk R6/2 Mice Vs WT PMID29166617
Study: PMID:29166617
